CPC006 A549 24H-BRD-K49371609-0.09
Homo sapiens, Enrichr library LINCS L1000 Chem Pert

Set type: genes differentially expressed after treatment with a drug or compound
Resource: https://clue.io/

Up-regulated or higher (120):
ARSD, UBQLN2, BNIP3L, PRNP, PPFIBP2, MAPRE3, TOX4, ADCY2, TNFAIP8, SNX3, MPP3, NRP1, DMWD, NPRL3, RGS9, PDLIM4, PAX8, CTAGE1, NPAS2, NVL, ZNF83, TM4SF1, LMX1B, ZNF93, WSB1,
HUNK, HRH3, DAP, POLR2K, NUDT21, POLR1HASP, NR4A3, NRXN2, ITCH, PPIA, CCND2, MAP4K5, IGHM, TBC1D1, CD244, MRPL19, KIF18B, PGGT1B, LMO4, TPI1, ABCF2, ZNF10, CASP1, DNAJC24, NPHS1,
KCNK5, ZNF84, ZP2, IFT81, HUS1, PGRMC1, RBFOX1, PIH1D1, PTPRJ, FOXN1, ATXN2L, CASC3, NR2E3, DDB1, SESN1, DDX31, LILRA2, KRT19P2, GAPDH, ATP2A3, LSM14A, HSPG2, TM9SF1, ZRSR2, PRAF2,
DICER1, ITGB4, LRPAP1, NPR1, OGT, NPM1, BRD3OS, PNOC, PVR, SLC14A2, PTK2B, PHGDH, APRT, ZNF839, PRPF18, APOE, MARS1, ICAM1, ZSCAN12, SH3BP5, AHCYL2, TFDP2, FN1, PRDM5, PRDM9,
ARHGAP28, PIGF, KIAA0894, PATJ, KCND3, CPOX, ZNRF4, ZPBP, ZNHIT1, CYP51A1, IL12A, ALPK1, KRT16, SEC63, GGCX, DDB2, PDE4DIP, FOXC2, LIG3, TFCP2

Down-regulated or lower (114):
ABR, ACO2, ADGRB3, ADGRG1, ADM, AGK, AKR1C1, ALDH9A1, ALDOA, ALMS1, ANKRD12, AP5S1, APPBP2, ARMH3, ARTN, ASCL1, ASPHD1, ASS1, ATG3, ATP5PD, ATP6V1C1, ATP8A1, B4GALT3, BABAM2, BAHD1,
BECN1, BEND5, BIRC2, BLNK, BLOC1S1, C2CD2, CACNB1, CACYBP, CALM1, CASKIN2, CCDC144A, CCL19, CCNF, CCR10, CD6, CD81, CDKN1C, CENPC, CERS6, CHCHD7, CHIC2, CIAO3, CIB2, CLEC1B, CLEC2B,
CLN3, CNTNAP1, COASY, COG7, COMT, CPNE6, CYP1A1, CYP2D6, DCAKD, DDX17, DDX19A, DEGS1, DENR, DHRS2, DHX29, EHD1, EIF1AX, EML3, EMX1, EP300, EPB41L2, ERG, FAM120A, FAM222B, FBXW7,
FGF18, FMO2, FN1, FOXO1, GABRA4, GAPDH, GCAT, GINS2, GNA11, GNG5, GPRASP3, GRM1, GTF2H3, HESX1, HNRNPH2, INSIG1, IQGAP1, KRT10, LOC644450, MAMLD1, MOK, MVB12B, NRAS, PGM1, PLOD3,
PLS1, PPIG, PRR7, PUM2, RAB21, RACK1, RBM6, RPS6KA1, SHB, SKP1, STAT5B, TFDP1, TIAM1, VAV3
